Set: MOK KNOCKOUT MOUSE GSE15729 SAMPLE 2011
Species: Mus musculus
Database: KEA3, kinase perturbations GEO library
Content: genes that change after a single kinase is perturbed (GEO study)

Genes (298):
Iglc3, 2310002L09Rik, 2310035P21Rik, 2610005L07Rik, 2610027K06Rik, 2900006B11Rik, 3110005L21Rik, Stum, 6430537K16Rik, 6720475J19Rik, Creb5, A630023A22Rik, Acta1, Actn3, Adamts12, Adgrd1, Adrb3, Ahsp, AI256396, AI429363, AI507597, AI661384, Alas2, Aldh1b1, Alg6,
Alpk2, Ankrd23, Anpep, Aplnr, Apoe, Apol11b, Atf3, Atp2a1, Bace2, Bach2, Bank1, Bcam, Bdh1, Bhlhe40, Birc5, Bmx, Bpgm, Bpifa1, Btla, C030004G16Rik, C030013C21Rik, C530014P21Rik, Ca8, Casq1, Casq2,
Ccdc122, Ccl21a, Ccnb2, Ccr6, Cd2, Cd209g, Cd24a, Cd248, Cd52, Cd55, Cd74, Cd79a, Cd79b, Cdk1, Cep78, Chac1, Chrm4, Chrna1, Ciart, Cilp, Cldn5, Clec11a, Clec1b, Clec3b, Clu,
Cmya5, Col1a1, Comp, Corin, Coro1a, Cox6a2, Creb3l1, Ctla2a, Cxcl1, Cxcl13, Cxcl2, Cyp2a5, Cyp2f2, D17H6S56E-5, Dbp, Ddit4l, Dhrs7c, Diaph3, Dlx5, Doc2g, E130014H10Rik, Ebf2, Ecscr, Egr1, Egr2,
Eln, Eno3, Enpp5, Fam117a, Fam174b, Fam220a, Fam53b, Fbxl18, Fcmr, Fcrl2, Fgf12, Fndc5, Fos, Gfpt2, Gimap1, Gli1, Gltp, Gm10336, Gm10401, Gm1549, GM19586, Gm20555, Gm3579, Gm3916, Zfp994,
Gpat3, Gpr34, Gtf2h4, Gtpbp2, Guca1b, Gypa, H2-Aa, H2-Ab1, H2-Eb1, H2-M3, H2-T23, Hamp, Hba-a2, Hbb-b1, Hbb-b2, Hcar1, Hcar2, Hjv, Hmga2-ps1, Hoxb5os, Hs3st1, Icam1, Icam2, Ier2, Igf1,
Igfbp2, Igh-VJ558, Igkv15-103, Igkv6-23, Igkv8-30, Iglc2, Irf8, Isg20, Itgb4, Jchain, Kank4, Kcnj3, Kdelr3, Keap1, Khsrp, Klhl30, Klk10, Klk8, Krt80, Lamb3, Lcp1, Lmo2, Lmod3, Lnx1, LOC100505088,
LOC433053, Loxl2, Map2k6, Medag, Meox2, Mgat5b, Mia, Mical1, Mki67, Mlana, Mmp8, Ms4a1, Mup10, Mup7, Mybpc2, Mybphl, Myh1, Myh2, Myh7, Mylpf, Myl4, Myl7, Myot, Mypn, Mzb1,
Neb, Nherf4, Noxo1, Nppa, Npr1, Nr1d1, Nr4a1, Nrap, Obscn, Olig1, P3h3, Pamr1, Pcolce, Pi16, Pla2g7, Plcg2, Plvap, Plxnd1, Popdc3, Pou2af1, Ppbp, Ppil1, Ppm1j, Procr, Ptgir,
Ptprcap, Ptprz1, Pvalb, Pycr1, Pygm, Rab33a, Rasip1, Rcan2, Reg3g, Rftn1, Rgs18, Riok2, Rsad2, Ryr1, S100a8, S100a9, Sbspon, Scgb1a1, Scgb3a1, Scgb3a2, Selp, Serpine1, Sfrp2, Sfrp4, Slc25a34,
Slc4a1, Sln, Smpx, Snca, Sost, Srl, Stard10, Stard3, Synpo2l, Sytl2, Tbx1, Tcap, Tcea3, Tecrl, Tent5c, Tfpi2, Tgfb3, Thbd, Thra, Tmem132a, Tmem163, Tmem86a, Tmod1, Tmod4, Tnfaip2,
Tnfrsf11b, Tnnc2, Tnnt1, Tnnt3, Trdn, Trim54, Ttn, Twf2, Txlnb, Uaca, Ube2c, Ube2g2, Unc5c, Vcam1, Vnn1, Wif1, Wnt2, Xlr3b, Zbtb12, Zfp40, Zfp52, Zfp541, Zfy2
